# BB-21-XL84_1uM

Organism: Homo sapiens
Source: Harmonizome dataset NIBR DRUG-seq U2OS MoA Box Gene Expression Profiles
Set type: drug perturbation
Association: gene-drug perturbation associations by differential expression of gene following drug perturbation
Measurement: gene expression by RNA-seq

Dose=1uM, KB-130015, Antithyroid Drugs targeting CHRM2, THRA (Novartis, 9872203)

Increased expression (9):
GPX4, TRAP1, THOC6, RPLP2, MYL6, MICALL1, LRCH2, SELENOW, NT5DC2

Decreased expression (3):
- NR1D1 (nuclear receptor subfamily 1 group D member 1)
- DPP9 (dipeptidyl peptidase 9)
- YJU2 (YJU2 splicing factor homolog)

Link: https://pubchem.ncbi.nlm.nih.gov/compound/9872203
